Gene set: mepenzolate bromide-4304
Species: Homo sapiens
Database: Enrichr library Old CMAP
Set type: genes differentially expressed after treatment with a drug or compound
Resource: http://www.broadinstitute.org/cmap/

Up-regulated or higher (100):
ADGRG1 AGRN ANGPT1 ARHGDIA ARHGEF17 ATN1 ATP1A3 BCAM BCL2L1 C22orf46P CALR CDC42EP1 CDKN1C CEACAM3 CFAP69 COL6A1 CSF2RA CST1 CTIF DCAF8 DDN DGCR8 DOCK9 DSCAM EXPH5
FKBP1A GAB1 GDPD2 GPLD1 GPM6A GSK3A H1-0 H2AX HMGA1 HSF1 HSPG2 IL11 IL32 IQSEC2 IRF2BP1 KALRN LOC157562 LRP1 LRRN3 MAPKAPK2 MAPRE3 MAZ MFGE8 MINK1 MRAS
MYL9 N4BP1 NCOR2 NDUFAF5 NHERF2 NR4A1 NUCB1 PALM PATZ1 PGP PHLDA1 PIP POM121L9P POU5F1B PPDPF PRKCA PTGDS PXN RAB11B RAD54L2 RUNDC3A SBNO2 SCGB1A1 SIGLEC8 SIRPA
SMARCD1 SNN SORBS3 SRRT ST7L SYDE1 TBCD TCP10L TFF3 TGFB2 TLN1 TLR1 TNFRSF13B TRAC TRIM3 TRMT9B TYRO3 UCP1 WDR55 WDTC1 XYLB YWHAE YY2 ZFP2 ZNF334

Down-regulated or lower (100):
- ZNF264 (zinc finger protein 264)
- TBXAS1 (thromboxane A synthase 1)
- PRKAA2 (protein kinase AMP-activated catalytic subunit alpha 2)
- FLCN (folliculin)
- RBBP5 (RB binding protein 5, histone lysine methyltransferase complex subunit)
- IFI6 (interferon alpha inducible protein 6)
- SNORA21 (small nucleolar RNA, H/ACA box 21)
- LOC100289563
- DENND5B (DENN domain containing 5B)
- LOC100288387
- ASAP1-IT1 (ASAP1 intronic transcript 1)
- ZNF442 (zinc finger protein 442)
- ERCC4 (ERCC excision repair 4, endonuclease catalytic subunit)
- MED18 (mediator complex subunit 18)
- GINS4 (GINS complex subunit 4)
- LINS1 (lines homolog 1)
- SSR3 (signal sequence receptor subunit 3)
- H1-4 (H1.4 linker histone, cluster member)
- RNF125 (ring finger protein 125)
- ATAD5 (ATPase family AAA domain containing 5)
- SCIN (scinderin)
- IFNA17 (interferon alpha 17)
- XPNPEP3 (X-prolyl aminopeptidase 3)
- LRCH3 (leucine rich repeats and calponin homology domain containing 3)
- MIS18BP1 (MIS18 binding protein 1)
- PLEKHA2 (pleckstrin homology domain containing A2)
- UBE2W (ubiquitin conjugating enzyme E2 W)
- GLTP (glycolipid transfer protein)
- PMCH (pro-melanin concentrating hormone)
- RPRM (reprimo, TP53 dependent G2 arrest mediator homolog)
- SCD5 (stearoyl-CoA desaturase 5)
- ZNF667 (zinc finger protein 667)
- PPP1R9A (protein phosphatase 1 regulatory subunit 9A)
- GDPD3 (glycerophosphodiester phosphodiesterase domain containing 3)
- POLR1B (RNA polymerase I subunit B)
- NR1D2 (nuclear receptor subfamily 1 group D member 2)
- SPIN1 (spindlin 1)
- PCOTH (prostate and testis expressed opposite C1QTNF9B and MIPEP)
- NUTF2 (nuclear transport factor 2)
- TM6SF1 (transmembrane 6 superfamily member 1)
- LDAF1 (lipid droplet assembly factor 1)
- STAG3 (STAG3 cohesin complex component)
- ZNF652 (zinc finger protein 652)
- ENTPD5 (ectonucleoside triphosphate diphosphohydrolase 5)
- GUSBP3 (GUSB pseudogene 3)
- ZNF160 (zinc finger protein 160)
- NFIX (nuclear factor I X)
- KIRREL1 (kirre like nephrin family adhesion molecule 1)
- NFAT5 (nuclear factor of activated T cells 5)
- OSMR (oncostatin M receptor)
- GPRIN2 (G protein regulated inducer of neurite outgrowth 2)
- GATC (glutamyl-tRNA amidotransferase subunit C)
- ATF7IP2 (activating transcription factor 7 interacting protein 2)
- ABI3BP (ABI family member 3 binding protein)
- CEP295 (centrosomal protein 295)
- GLB1L (galactosidase beta 1 like)
- TEAD1 (TEA domain transcription factor 1)
- HAUS6 (HAUS augmin like complex subunit 6)
- ZNF721 (zinc finger protein 721)
- DDX6 (DEAD-box helicase 6)
- DAPP1 (dual adaptor of phosphotyrosine and 3-phosphoinositides 1)
- LRRK1 (leucine rich repeat kinase 1)
- LOC729806
- DNAJC3 (DnaJ heat shock protein family (Hsp40) member C3)
- TTBK2 (tau tubulin kinase 2)
- MTA2 (metastasis associated 1 family member 2)
- ZNF611 (zinc finger protein 611)
- MYL12A (myosin light chain 12A)
- H2AC18 (H2A clustered histone 18)
- EIF2S3 (eukaryotic translation initiation factor 2 subunit gamma)
- SMG1 (SMG1 nonsense mediated mRNA decay associated PI3K related kinase)
- XRCC2 (X-ray repair cross complementing 2)
- TANC2 (tetratricopeptide repeat, ankyrin repeat and coiled-coil containing 2)
- PRR14L (proline rich 14 like)
- GABPB1-IT1 (GABPB1 intronic transcript)
- SPRYD7 (SPRY domain containing 7)
- RSRC1 (arginine and serine rich coiled-coil 1)
- PCYOX1 (prenylcysteine oxidase 1)
- ODF2 (outer dense fiber of sperm tails 2)
- ANKRD36 (ankyrin repeat domain 36)
- ATP8B1 (ATPase phospholipid transporting 8B1)
- HAUS2 (HAUS augmin like complex subunit 2)
- RHBDF2 (rhomboid 5 homolog 2)
- CCNO (cyclin O)
- SUZ12P1 (SUZ12 pseudogene 1)
- SPATS2 (spermatogenesis associated serine rich 2)
- RASSF8 (Ras association domain family member 8)
- STAG3L4 (STAG3 cohesin complex component like 4 (pseudogene))
- H4C3 (H4 clustered histone 3)
- H1-3 (H1.3 linker histone, cluster member)
- UTP20 (UTP20 small subunit processome component)
- VASH2 (vasohibin 2)
- TIPRL (TOR signaling pathway regulator)
- CERT1 (ceramide transporter 1)
- ELP6 (elongator acetyltransferase complex subunit 6)
- LRRC37A3 (leucine rich repeat containing 37 member A3)
- ZNF552 (zinc finger protein 552)
- ZNF770 (zinc finger protein 770)
- ZNF124 (zinc finger protein 124)
- LRRC61 (leucine rich repeat containing 61)
